# Expressed Cardiomyocytes Dnmt3A Dnmt3B GSE77514 2

Organism: Mus musculus
Source: Enrichr library RNAseq Automatic GEO Signatures Mouse
Set type: genes differentially expressed between conditions of a GEO RNA-seq study

Up-regulated or higher (249):
1110002E22Rik, Ablim2, Acp1, Acta1, Actc1, Actn2, Adgrg1, Adora1, Adprhl1, Adss1, Afap1l1, Akap17b, Akap6, Aldh1b1, Alpk3, Ank3, Ankrd1, Ankrd23, Ankrd42, Ankrd45, Apobec2, Arhgef7, Arnt2, Art3, Asb12,
Asb2, Atpaf1, Bbs1, Bcam, Bcl7a, Bdkrb2, Cacna1c, Cacnb2, Cap2, Casq2, Casz1, Cdc34, Cep126, Cep89, Cfap36, Chchd10, Chrm2, Cish, Cited4, Clcn3, Clip4, Cluh, Col20a1, Col4a3, Coq8a,
Corin, Coro6, Cox10, Cpeb3, Cpt1b, Crip2, Csrp3, Cst3, Ctxn1, Cystm1, Dcaf1, Ddah1, Ddo, Dennd6b, Depdc5, Dhrs11, Diablo, Dsc2, Dsg2, Dsp, Dtna, Ednra, Eef1a2, Eif5a2, Elavl3,
Eml1, Enah, Entpd6, Epn3, Fabp3, Fam174b, Fam78a, Fbxo40, Fhod3, Filip1, Fras1, Frem2, Frmd5, Fsd2, Fstl4, Fuca2, Fxyd1, Gadd45g, Gja1, Glcci1, Gm11992, Gm3052, Gpc1, Grk3, Hck,
Hectd2, Hnrnph3, Hspa4l, Hspb6, Hspb7, Ift57, Igfbp5, Inpp5j, Itga9, Ivns1abp, Jarid2, Katnal2, Kcna4, Kcng2, Kcnj11, Kcnq1, Klc2, Klhl31, Lgr4, Lmln, Lmo7, Lmod2, Lmod3, Lrrc10, Lrrc4b,
Med25, Mfn2, Mgat5b, Mlf1, Mlip, Mmp15, Myadml2, Mybpc2, Mybpc3, Myh6, Mylk3, Myo18b, Myom1, Myom2, Myoz2, Mypn, Myzap, Nebl, Nek3, Nexn, Nfatc2, Nipsnap2, Nkd1, Nkx2-5, Nlrp10,
Nmrk2, Nphp4, Nppa, Nppb, Nrap, Nrbp2, Nrp1, Obscn, P4htm, Pak6, Pakap, Pde1c, Pgam2, Pgm5, Pik3c2b, Pip5k1b, Pirt, Pkp4, Plin4, Pln, Plppr5, Popdc2, Popdc3, Ppargc1a, Ppargc1b,
Ppfia2, Ppm1e, Ppp1r14c, Ppp1r3a, Prkaa2, Prob1, Prox1, Ptgds, Pwwp3b, Pygb, Rab39b, Ranbp6, Rapsn, Rbm20, Rbm24, Rbm38, Rdh13, Retreg1, Rgs6, Rnf207, Rragd, Rsph9, Ryr2, Scn5a, Shisal1,
Skida1, Slc24a2, Slc2a4, Slc8a1, Slc9a7, Smarcd1, Smarcd3, Smpx, Smyd1, Snap91, Sorbs2, Sp4, Srgap3, Srl, Stk38, Styxl2, Sult4a1, Sv2a, Synm, Synpo2l, Sypl2, Tbx18, Timm29, Tln2, Tmem130,
Tmem8b, Tmub1, Tmx4, Tnnc1, Tnni3, Tnni3k, Tnnt2, Tox3, Trdn, Trim63, Ttc12, Ttc39a, Ttn, Txlnb, Unc13c, Unc45b, Upp1, Vps37b, Wdr17, Xirp1, Xk, Zbtb18, Zfp462, Zswim5

Down-regulated or lower (250):
Katnbl1 Shc1 Usp16 Tpcn1 Znrf2 Zfp24 Helz Cyria Arap1 Gmfb Anxa8 Dnm1 Phactr2 Ctsb Cfl2 Ttyh2 Slc39a1 Foxn2 Wasl Grina Sarnp Myo9a Copb2 Tcf21 Sema3d
Gsn Prkcb Cpne3 Met Sdc1 Map3k2 Plekhh2 Luzp1 Nherf2 Dock9 Zdhhc18 Serping1 Slit2 Plau Eps8l2 Dcn Dpy19l4 Sh3bp5 F3 Stxbp3 Tnfaip1 Itgav Slc2a3 Xkr8 Sucla2
Timp2 Itpripl2 Serpina3n Gsta4 Eif2b2 Bltp2 Steap4 Tmed10 AI987944 Smim13 Map1lc3b Gfpt2 Ctla2b Aldh7a1 Adam9 Hax1 Sh3glb1 Slain2 Socs5 Rarg Krt14 Cd82 Ifi27l2b Septin7 Leprotl1
Lrrc58 Ppp6c Nrk Ano5 Arl5b Rbm18 Htr5b Sema3e 1110032F04Rik Ralgds Cxcl16 Sec23a Nr3c1 Pcgf3 Usp6nl Cd2ap Ptgs1 Lcp1 Ptk7 Rnf130 Esyt2 Cep350 Nfatc3 Adamts9 Mgll
Zfp148 Rras2 Eda2r Pxn Plxna1 St13 Atf1 Tarbp1 Gfm1 Gabarapl1 Snx9 Aldh1a2 Scn4b Phf10 Ifitm2 Ssr1 Pabpc4 Ivl Tacc1 Nup50 Heatr3 Frem1 Xpo7 Gm8752 Lpp
Mtor Gulp1 Prkci Mcfd2 Rnase4 Mcm7 Dennd2a Imp3 Acbd3 Serpina3f Rassf5 Ank1 Rbms1 Wnt11 Ltbp4 Amotl1 Tram1 Gpd2 Zfx Tgfb1 Acly Tmem106b Gna11 Cope Ldaf1
Naa50 Sfxn3 Nab1 Timcc Srpra Abat Serpina3i B230219D22Rik Srd5a3 S1pr2 Nkap Tk2 Fgf2 Isyna1 Hook3 Grb2 Gosr1 Slpi Tmeff1 Colec12 Prmt1 Epdr1 Zfand3 Man1a Slc6a8
Zc3h15 Tgfbr1 Trpm7 Gna13 Slc44a2 Ube2q2 Abi2 Brms1l Tgfbr2 Napa Ndfip2 Serpina3g Ostf1 Dnmt3a Ddx4 Btbd3 Col16a1 Abhd13 Bicc1 Eif3h Ifnar2 Npc2 Dmrta2 Lsr Sec63
Hmgcs1 Cmklr1 Npdc1 Nhsl3 Wdr7 Mapk1ip1l Adcyap1r1 Elovl6 Ly75 Tbl1xr1 Snx30 Natd1 Sema4a Spryd3 Igsf3 Pcdhgc5 Ppp3r1 Mindy2 Plscr3 Klhl29 Ncoa4 Zbtb7c Fads1 Msn Hnrnpf
Arf4 Trp53i11 Tnxb Mtap Mmp3 Syne3 Msln Rab34 Synj2bp Il4ra Tmod3 Olr1 Exoc5 Dapp1 Rab7 Spred2 Gas7 Sidt2 Ctdspl Mgp Wrnip1 Slc46a1 Rhoq Clcn5 Il1rap

Study: GSE77514
